Set: CPC013 MCF7 6H-BRD-K51683034-10.0
Species: Homo sapiens
Database: Enrichr library LINCS L1000 Chem Pert
Set type: genes differentially expressed after treatment with a drug or compound
Resource: https://clue.io/

Up-regulated or higher (37):
- KLHL35 (kelch like family member 35)
- CLTA (clathrin light chain A)
- BNC2 (basonuclin zinc finger protein 2)
- NFIB (nuclear factor I B)
- MYCBP2 (MYC binding protein 2)
- DNTTIP2 (deoxynucleotidyltransferase terminal interacting protein 2)
- RASA1 (RAS p21 protein activator 1)
- CARMIL1 (capping protein regulator and myosin 1 linker 1)
- CR2 (complement C3d receptor 2)
- KANSL1L (KAT8 regulatory NSL complex subunit 1 like)
- FZD1 (frizzled class receptor 1)
- PTK2B (protein tyrosine kinase 2 beta)
- NOP14-AS1 (NOP14 antisense RNA 1)
- ADRA2A (adrenoceptor alpha 2A)
- PAX4 (paired box 4)
- RALBP1 (ralA binding protein 1)
- C5 (complement C5)
- PLCE1 (phospholipase C epsilon 1)
- CDH3 (cadherin 3)
- FGA (fibrinogen alpha chain)
- EIF2S2 (eukaryotic translation initiation factor 2 subunit beta)
- ADRA2B (adrenoceptor alpha 2B)
- LEPR (leptin receptor)
- ASRGL1 (asparaginase and isoaspartyl peptidase 1)
- PMS2P5 (PMS1 homolog 2, mismatch repair system component pseudogene 5)
- LSM14A (LSM14A mRNA processing body assembly factor)
- ADH5 (alcohol dehydrogenase 5 (class III), chi polypeptide)
- CIZ1 (CDKN1A interacting zinc finger protein 1)
- CPD (carboxypeptidase D)
- DSTNP2 (DSTN pseudogene 2)
- CACNG4 (calcium voltage-gated channel auxiliary subunit gamma 4)
- CLPB (ClpB family mitochondrial disaggregase)
- STUM (stum, mechanosensory transduction mediator homolog)
- HEY1 (hes related family bHLH transcription factor with YRPW motif 1)
- NEU2 (neuraminidase 2)
- MMP1 (matrix metallopeptidase 1)
- CEP76 (centrosomal protein 76)

Down-regulated or lower (32):
PPIG, ATXN2L, ZNF821, GAL, ABHD2, TMEM267, MTCL1, CDC42BPA, ETF1, OR10J1, GNAS, DBR1, IVD, ADCY9, GMDS, GYG2, CYP2R1, BRCA2, PRB1, AREG, IFT74, APOE, DOCK9, BCAT2, DHRS2,
APOC4, HTR5A, KRT31, IL1R1, COMT, APLNR, INVS
